# BRD-K51278788

Organism: Homo sapiens
Source: Harmonizome dataset LINCS L1000 CMAP Chemical Perturbation Consensus Signatures
Set type: small molecule perturbation
Association: gene-small molecule associations by differential expression of gene following small molecule perturbation
Measurement: gene expression by L1000 assay

Increased expression (246):
MAPK13, CCL2, TBXA2R, LAMA3, ITGA9, TRH, TXK, LAMA2, TNIP2, DUSP14, ANGPTL2, WBP4, IL21R, STX18, IRF1, CD248, EBF2, ITIH5, TBC1D2B, GALNT6, WRNIP1, CUTA, HSPB8, DRAM1, NYX,
GP5, PIGG, SRPRA, DENND2D, HARS1, FYN, HOMER2, FBLN5, ZBED2, ADRA2A, ANAPC5, ACSL5, BDKRB1, CD3E, ASXL1, BAG5, HDAC4, NCALD, SHB, AVIL, WNT11, PGBD5, TRPC6, CCL22, ARAF,
TIE1, SELENBP1, AIFM1, PSMD7, SLC19A3, MPPE1, QPRT, RUNX1, CD6, DCSTAMP, DAB2, KLK12, CHRDL1, FBXO21, LIMA1, FBLN2, PLAGL2, TWF1, EPS8, IL22, DDX52, SLC6A4, SCN11A, SLC24A3, GARRE1,
RPS6KA1, PPT2, AMMECR1, MAFF, EXOC3, KLK11, KLRK1, ZW10, ICMT, SLC38A7, EPB42, ICAM1, TM9SF3, HIGD1B, DPP4, CX3CL1, PRF1, CXCR4, EBI3, NGFR, LAMC3, SCN9A, CH25H, FASLG, TNFSF14,
COL21A1, SIRT2, LIMS1, TAS2R9, BPGM, INO80D, GUCY1A2, SV2C, SDHAP1, GPR4, SLC10A3, ANOS1, OLAH, NHS, ADRA2C, SLC5A1, SLC2A1, GPR153, BATF3, DEFB4A, GRAP2, FILIP1L, PRKACG, CSF3, LRRC32,
ISLR, LAGE3, PPP2R2B, HLA-G, TAS2R13, WHRN, GPI, NDNF, LIMS3, VPS4A, MARK3, STK17A, GAS7, WNT2, MYCT1, BTN3A1, LAMP1, MFAP4, SPAG7, TAPBP, ATP6AP1, RASSF1, PRDM1, ITPKC, ZNF536,
GNLY, ALDOC, IL36RN, CDIPT, NAE1, CDK19, PLLP, TNFAIP6, APOL2, FGF3, SDHA, SH3PXD2A, WDR45, EGFR, FAXDC2, GALNT2, TNMD, TBX4, PYHIN1, TMEM41B, CCDC28B, ANK1, GID4, SUOX, SDF2,
PTPRE, SERPINB1, MCUR1, SIK2, LINC00588, MED13, SVEP1, RNF24, PRKCQ, OLFML1, GSTK1, PRRG1, PPP1R11, LGALS3BP, MTCH1, RMDN3, TCIM, CHAD, SEMA3G, PDZD7, BAIAP2L2, KLK13, XPOT, CD247, WNK1,
TEX28, PIH1D1, MAP1LC3C, ACHE, LUZP1, SLC48A1, NEU2, MYO1D, MMP10, ITPKB, CHST3, RHCE, KERA, MEOX2, FAM3A, TNFAIP3, AIPL1, SPRY4, SLC12A7, PCDH11X, VDAC2, PI4K2A, IL20RA, DHRS3, TCTN1,
FAM8A1, OR2S2, POLA1, LGALS13, IL36G, LAMC2, OTOR, BRD2, PTGDS, ZCCHC24, ST7, TMLHE, TDG, MTRR, ESYT1, GJA4, DHRS11, SLC26A2, FABP3, RIC8B, PANX1

Decreased expression (217):
RPS4X, PDS5B, CREB1, PTMA, EXT1, CLDN8, ALDH1L1, ATP4B, SIM2, ZNF334, SV2B, CPVL, TBC1D1, RRAGA, CSTA, GABRB1, SELL, SPANXD, WRN, ERBB4, CYB5R4, INA, SMAD4, SERHL2, LIPF,
NUDT11, GLOD4, CASD1, TMEM47, SLC12A5, PMEL, TTLL4, SLC45A2, PUM2, FBXO41, PTPRJ, OPRK1, CAAP1, PIK3C2G, APBB1IP, ANKRD36, TNFSF8, ZNF33B, CDC42SE1, SCN2A, DCT, HRK, NIT1, MCM3AP-AS1, EREG,
LOC202181, SPG21, SFMBT1, GPR63, HSP90AA1, MOK, ROPN1B, EYA2, RAD52, FZD3, ATXN10, CBFA2T2, EHF, EVI2A, SLC29A1, ARHGEF9, KIF5C, CUL1, ACTR2, TYR, TAF1C, LRRC8D, SLC2A10, GLIPR1, ADSS2,
GATM, ETS2, NXF2, CROT, C5, RUBCNL, MS4A6A, TSPYL5, FGFR3, LYPD3, PRELID3B, UBE2I, BCKDHB, PCNP, UCP1, GABRA5, PPP3CA, ACTR3B, HPX, TRIP6, PPP1R13L, FZD7, ABCA4, ERBIN, MTREX,
PRKD3, SLC16A6, ADCY2, IFNB1, VTCN1, NCF2, SERPINB5, CA14, NAXD, ELOVL2, SLC7A7, GNB3, NDUFS1, IDE, CTBS, MUS81, CYP4F11, N4BP2L1, DUS4L, SPEG, JAK2, UBE2E3, STAG3, PPFIA2, CYP2E1,
RAB3D, EPHB6, HMGN1, GMDS, RNF146, SIKE1, ABCC8, SLC1A2, SIRPA, CD1D, SMC4, SMAD5, CSF2RA, CD300C, SEC24B, SERPINB2, ESRRG, SP100, SDHC, YWHAE, EAF2, RPS3A, UBE2V2, GSTM2, CD4,
GNL3, DOC2A, AKR1B10, PRKG2, SOX10, NBPF10, PPP1R1A, RBFOX2, PTEN, B4GALT1, ZNF253, GSTM1, RFX1, NCF4, KDM5B, CD68, GRIN1, ARNT2, CXCR5, CCL27, ZNF638, POSTN, FAM184A, SYPL1, DEAF1,
IMMT, CBLIF, LY86, CNNM1, STARD7, IRF5, CCK, ZNF280D, BFSP2, N4BP2L2, H1-3, IL4R, BANF1, SIPA1L3, EIPR1, CCNB1IP1, PSRC1, DDX18, LRIG2, CHCHD2, CADM1, MAT1A, PTPRT, MAP3K2, CD59,
NIPBL, SLC25A24, SLC41A3, EXOSC8, FOXC1, GABRP, POLR2D, PPP4R3B, ZBTB14, BSPRY, SDCBP, PMPCB, PEA15, SMCO4, TCL1A, SRF, SIDT1
